Silenced gene: GGA1
Species: Homo sapiens
Database: CM4AI KOLF21J CRISPRi Gene Perturbation Atlas, Harmonizome

Up-regulated genes (240):
ACER1, ACOT12, ACSS1, ADAM11, ADCY4, AGMO, AHSG, APLN, APOBEC3G, AQP1, ARHGAP36, ATP6V1G2, BFSP2, BOLA2, BRDT, BRINP2, BRIX1, C10orf105, C13orf46, C18orf63, C19orf33, C1QTNF7, C2orf66, C6orf118, C9,
CA4, CCDC121, CCL24, CD53, CDKN2B, CENPW, CHRD, CIBAR2, CIMIP7, CMC2, CNTN3, CPNE5, CTSF, CTSO, CTSS, CTSW, CYP26A1, CYP4F12, DENND4A, DGKA, DIO3, DKK3, DMAC1, DMRT1, DOK7,
DRC5, EFCAB3, EFCAB5, EFNA2, EGFLAM, EMC2, EMCN, EPCAM, EVPLL, EYA4, FAM229B, FAM9C, FBH1, FIBIN, FITM1, FLT3LG, FMNL2, FMR1NB, FUT3, GABRA1, GBE1, GC, GDF7, GHRH, GIP,
GLMP, GLYATL1B, GNRHR, GOLGA6D, GP1BB, GPR12, GPR132, GPR3, GPR37L1, GPR63, GPRC5A, GPRC6A, GPT, GRXCR2, GYPB, HAL, HAO2, HAS1, HBA2, HLA-C, HMGCR, ICAM5, IDUA, IGIP, IL16,
IL1A, IL31RA, INSYN2B, ITGB3, ITGBL1, KCNRG, KCNS3, KIAA0930, KLHL6, L2HGDH, LARS1, LEF1, LGI1, LKAAEAR1, LOC124906010, LOXL4, LRR1, LRRC40, LRRK2, LSM1, LST1, LTF, LY6G6C, LYZL4, MACROH2A1,
MAFA, MAML1, MAN2A1, MBLAC1, MCCD1, MCOLN3, MFSD6L, MITF, MLLT1, MRC2, MT1X, MTMR11, MYC, MYH6, MYO1A, MYO7B, MYPN, MYZAP, NBPF12, NDUFA2, NDUFS6, NGB, NIPAL4, NIT1, NLRP3,
NLRP7, NOL6, NOX3, NRBF2, NRGN, NSFL1C, NWD2, NYAP2, OR1L6, OR56B1, OVCH1, OVOL3, PADI1, PAX8, PCARE, PCDH20, PCDHA5, PCDHGC4, PDLIM4, PHF20L1, PHOSPHO1, PLAG1, PMP2, PNLDC1, PNLIPRP1,
PNMA6F, POU3F2, PPA1, PRSS55, PSMD1, PTCD3, PTGER1, PTP4A1, REPIN1, RGCC, RGPD3, RGS21, RGS9BP, RIIAD1, RNF41, RSPH10B2, RSPH6A, SACK1F, SEMG1, SH3TC1, SHCBP1L, SLC11A1, SLC22A7, SLC26A3, SLC35B2,
SLC9A2, SPCS3, SPEF1, SPINK1, SPRY2, ST6GALNAC1, STAB1, STAC2, SULT1A3, SYCE3, TECRL, TF, TFAP2A, TGFB2, THNSL2, THPO, TLR7, TMEM176B, TMEM178A, TMEM196, TMEM250, TNFSF13, TNS4, TP53INP2, TPTE2,
TSEN2, TSSK4, TTC16, TUBA3D, VN1R2, WDR38, ZAR1, ZFYVE16, ZMYND10, ZNF311, ZNF556, ZNF560, ZNF597, ZNF804B, ZSCAN10
